Organism: Mus musculus
Source: Enrichr library RNAseq Automatic GEO Signatures Mouse
Set type: genes differentially expressed between conditions of a GEO RNA-seq study

Up-regulated or higher (250):
Hax1 Eif2s2 Msn Dph5 Atf5 Blk Aldh1l2 Dpysl3 Rhbdd1 Gm43841 Nt5c Slc25a39 Pck2 Mfge8 Mpeg1 GM20390 Fam227b Rps26 Esd Wdr46 Tmem144 Aprt Aldh18a1 Arhgef2 Fstl1
Ftl1 Nipsnap3b Txnrd1 Aars1 Stbd1 Zdhhc12 Arfgap3 Myo5a Steap2 Ctsl Ddit3 Sqstm1 Gyg1 Cpeb1 Trib3 Angptl6 Ero1a Tgm2 Comtd1 Slc6a9 Rangap1 Faap20 Vgll2 Sars1 Mapre1
Dera C1qa Maoa Mtbp Bax Sfrp1 Pmm1 Tspan4 Zfp385b Ciart Ctsz Thyn1 Taf7l Mical1 Hmox1 Tars1 Agap1 Gmfb Gclm Psat1 Akr1b8 Dpp3 Gclc Zdhhc2 Abcc4
Ccn2 Tubb3 Nucleolin Mt2 Adamtsl2 Xpot Galns Btf3 Actn4 Tenm4 Map1b Rubcn Slc1a4 Nme1 H1f2 Ccn5 Gask1b Slc7a3 Rcc2 Dlg2 Shmt2 Bgn Adap1 Ppfibp1 Kif3b
Mob1b Igfbp7 Htra2 Flnc Vmn2r7 Qsox1 Fibcd1 Iars1 Eif3c Angptl7 Cfl1 Abhd4 Cttn Btg2 Ednrb Sh2d6 Eef1a1 Slc16a3 Cygb Aaas Cdsn Ppic Fbn1 Rtn4 Inpp5j
Vars1 Loxl4 Tnip1 Ascc2 Trmt6 Fmn1 Tfcp2l1 Ipo4 Mthfd1l Spg21 Vasp Rras Aspscr1 Dbnl Bcat1 Sergef Ppp1r14b Ccnd2 Plekho1 Phlda3 Gbe1 Inhba Upp1 Scpep1 Lhfpl2
Serpinf1 Pigq Mars1 Limk2 Rpl3 Lgals3 Efhd2 Akr1b7 Postn Nhp2 Slc7a11 Eif6 Crlf1 Lrp13 Col8a1 Lrrc59 Steap1 Atp6v1a Tmem184c Avpi1 Eprs1 Cd63 Leprotl1 Slc7a5 Man2b2
Gars1 Ephx1 Grina Coro1b Atf4 Slc6a6 Fads3 Asns Lars1 Slc35h1 Slc3a2 Septin11 Cox6a1 Ankrd27 Wars1 Slc38a1 Gipc1 Frzb Rars1 Ahcy Mif Rhoc Eif3d Lonp1 Prelid1
Col5a2 Pycr1 Eno1 Slc19a2 Extl1 Htatip2 Nubp1 Ywhab Odc1 Ppia Cyb5r1 Vmn2r3 Tbrg1 Zbtb9 Emp1 Vat1 Pgam1 Glce Ddi2 Ckap4 Mthfd2 Ccdc136 Jpt1 Svep1 Sfxn1
Eif4ebp1 Yars1 Niban1 Slc12a4 Phgdh Arhgdia Meox1 Slc39a11 Bend4 Otub2 Nelfe Adm2 Ahnak2 Dthd1 Ltbp2 Myo1c Cars1 Srxn1 Phldb2 Mfap4 Spag5 Lgals3bp Ighg2c Nars1 Rnd1

Down-regulated or lower (250):
A530016L24Rik, Abcb8, Abhd14b, Abhd18, Acad12, Adcy8, Adra1b, Agtpbp1, Aldh4a1, Aldh5a1, Amd1, Angpt1, Ank1, Anks1, Ano5, Antxr2, Ap4s1, Apbb1, Art1, As3mt, Asb14, Asb15, Asb5, AW822252, B330016D10Rik,
Banp, Bckdhb, Cabcoco1, Cacna1g, Cacna2d1, Cadm4, Camk2a, Capn3, Ccdc117, Ccdc141, Cd28, Cd3d, Cdh23, Celsr3, Ces1d, Clasp1, Clcn1, Cmss1, Cmya5, Cngb3, Cox7a1, Cpeb3, Crhr2, Cryba4, Ctnna3,
Cux2, D2hgdh, D3Ertd751e, Dcun1d2, Ddc, Dele1, Dguok, Dnai7, Dnaja1, Dnajc19, Dnajc28, Dpf3, Drc8, Echdc3, Eepd1, Efnb3, Eno3, Epb41l3, Epha6, Epm2a, Epm2aip1, Etl4, Fam131a, Fbxo31, Fhod3,
Filip1l, Fitm1, Fitm2, Fndc5, Fv1, Fyco1, Gal3st3, Gcdh, Gfra4, Ggnbp1, Ghr, Glt28d2, Gm13841, Gm14387, Gm14421, Gm15712, Gm28437, Gm28661, Gm31663, Gm8210, Gm8652, Gmpr, Gpr22, Gramd4, Grb14,
Gstk1, Gstm7, Gzmm, H1f9, H2bc21, Hand2, Hdac4, Hhatl, Hnmt, Hook1, Hopx, Hrc, Hspa12a, Hspa1a, Hspa1b, Ift81, Igsf1, Il15, Ints10, Itgb6, Ivd, Kansl1l, Kbtbd3, Kcnd2, Kcnj12,
Kcnv2, Khdrbs3, Klhl23, Klhl24, Kyat3, Ldhd, Lgals4, Lgi1, Lifr, Lingo3, Lonrf2, Lpin1, Lrg1, Lrrc14b, Lrrc15, Lrrc52, Lrrtm3, Lsmem1, Lypd2, Macrod1, Magi2, Magix, Maob, Mccc2, Med12l,
Mif4gd, Mims1, Mitf, Mlxipl, Mme, Mmut, Mogat2, Mpv17, Mrps35, Msrb2, Mterf2, Mtrnr2l7, Myo5c, Myocd, Nckap5, Ndufb4, Nqo2, Nt5c1a, Otud1, P2ry1, P2ry14, Pcnt, Pde3a, Pdf, Pdp2,
Pfkfb1, Pfkfb2, Pik3r1, Pitpnc1, Pla2g5, Plekhf1, Plxnb1, Pnmt, Ppara, Ppip5k2, Ppm1k, Ppp1r14c, Psg19, Ptchd3, Pxmp2, Pygo1, Qsox2, Ramp1, Rasgrp2, Rbfox1, Reep1, Reep5, Rhbdl3, Ric8b, Rpl3l,
Rtn2, Ryr2, Scn4a, Sec31b, Selenbp1, Slc22a3, Slc25a26, Slc25a42, Slc35e1, Slc36a2, Slc40a1, Slc49a4, Slf1, Smco1, Smim11, Sorcs2, Sord, Sp4, Sstr3, Svip, Synpo2, Tbc1d16, Tcaim, Tcp11l2, Thrb,
Tlcd4, Tmem126b, Tmem150c, Tmem170b, Tmem50b, Tmem65, Tmod4, Tnni3, Tnni3k, Tnnt1, Ttll1, Wbp1, Ybx2, Yipf7, Zfp1003, Zfp612, Zfp866, Zfp879, Zfp966, Zfp968, Zfp970, Zfp971, Zfp973, Zfyve21, Zmym1

Set: Hierarchical Rate Limiting Assembly GSE83471 1
Study: GSE83471
